Set: TRPM7_overexpression_305_GSE23102
Species: Homo sapiens
Database: Enrichr library Kinase Perturbations from GEO
Study: GSE23102
Set type: genes differentially expressed after knockdown, knockout, mutation or overexpression of the named gene
Resource: http://www.ncbi.nlm.nih.gov/geo/

Up-regulated or higher (300):
DVL1, ARHGAP23, RLIG1, TRMT1L, EHHADH, LRRC47, BOLA3, MRPL38, MYH10, PGK1, PRDX6, PHKB, PREP, KTN1, AFG3L2, NXT2, SSR1, WDR12, MGC27345, MRPL42, HIRIP3, C21orf58, COX20, SMIM30, JTB,
ABHD10, MRPS28, FNTB, NDUFA3, TMCO6, ARHGEF16, ACP6, BAZ1A, TAF5L, RNF208, YWHAQ, ZDHHC2, SRP72, GLRX, WDR55, NFYB, DUS1L, TIMM21, NAP1L1, DEGS1, HDHD2, EBPL, MRPS9, ZNG1A, TOMM5,
THOC6, PTGES3, PLOD2, PRPF40A, PRELID3B, TMCC1, PSMA4, PHACTR2, SUDS3, AIMP2, SMAD2, DKFZP564H213, MRI1, PEBP1, DCXR, COX11, PTTG1IP, PRDX1, PSMB5, IKBKB, NDUFC2, PPP2R5E, COX16, FKBP2, ODC1,
TRIM13, NT5C3B, SKIC3, FH, MICU2, ZMAT2, MRPL48, RBL2, KAZN, BLCAP, SRI, LIN7C, GFM2, MCM6, PTRHD1, UQCR10, RSF1, USP30, AZIN1, KIAA2013, PIGN, APEH, HILPDA, BPHL, ALDH1A2,
DNAJC21, SLC35A3, CCDC18, MCM3AP, AGPAT5, ACOT7, SERP1, TM2D2, GTF2F2, KNTC1, RNASEH1, RFK, EPHA7, TIMM8B, SELENOF, RAB2A, CLNS1A, GCAT, HSPA8, LNPK, PA2G4, NIF3L1, TSFM, DDX21, MOB4,
MRPL9, GLCE, ECHDC1, PRKCZ, LSM10, SUSD5, LEO1, TOMM70, PPME1, NTPCR, CETN2, IMPACT, NR2C1, SCAF11, NEMF, LY6E, GPN3, TFCP2, COQ8B, CFAP20, AMACR, MTFR1L, NARF, PICALM, HDDC2,
ANKLE2, FBXO9, PSEN1, UQCR11, YJU2, UBBP2, IDH3B, ARMC1, RUVBL1, PPP6C, SUMO1, LAMP2, PIGH, PLXDC1, GRPEL1, C2orf76, LTA4H, HACD3, FAM13A, FAM78B, SAMD5, TPR, AHSA1, DDX24, TRPC4AP,
PEX11A, SNRPD1, RMI1, CACYBP, PARP8, PANK1, EMC2, MICOS13, NUP133, MESD, SACK1D, SLC16A1, RSBN1L, FZD3, STAU1, TRIP6, GMDS, PUF60, TOP2B, PDHA1, LRP8, MLX, PMPCA, PTP4A2, TXNDC17,
C1orf52, NIPA2, ACSL3, PARP1, SS18L1, COX15, DEPDC1, LOC148413, NAA38, COIL, FLVCR1-DT, C2orf69, ACTR3B, SKP1, OAT, NR2F2, SEC62, CPOX, WDHD1, PLEKHJ1, BRIP1, GRSF1, NPM3, UBA3, LMO4,
HTRA3, LRP3, ATP5MC1, WDR48, PEX7, R3HDM1, ALDH18A1, MTRES1, LOC101929312, ARHGAP21, CHCHD7, NDUFS6, PM20D2, ZW10, EPB41L2, MARCKS, GNAQ, TIRAP, PSMD9, SLC39A11, GRAMD4, LCMT1, LUC7L, ATP6V0A2, HMGCR,
PSMB4, NDUFS3, AKAP19, TAOK2, DEDD, AACS, DCUN1D4, PDK1, MTA3, BCKDHB, XPOT, PPIF, SERBP1, POLR2H, EIF3J, IMPDH2, PPP4R4, AIG1, FKTN, SELENOS, NUP35, PCF11, WDR75, MRPL30, OSGEPL1,
ELOVL6, PAFAH2, CHD4, FKBP11, HOMER1, GPHN, MRPL36, FAM168A, PAICS, PPFIA1, KLHL5, MPI, PPM1A, TMEM164, GMCL1, MIMS1, TRIM14, TBC1D17, UBE2N, RAB8A, LDHC, SLC35B4, LRRC58, ACTL6A, FBXO11

Down-regulated or lower (300):
ABHD8, ABRACL, ACADVL, ACTMAP, ACTR1A, ADAMTS20, ADNP, ADPRS, AFM, ALAS1, ANKRD11, AP1G1, AP4M1, APOE, ARK2N, ARL13B, ARX, ASB7, ATF4, ATP5F1B, ATXN7, BACE1, BANP, BCAM, BICRAL,
BNIP3L, BTD, BTG3, C18ORF21, C18orf54, C19orf12, C21orf91, CASP7, CAVIN4, CCNE2, CD63, CD8B, CDC7, CDKN2AIP, CEBPG, CENPBD2P, CENPL, CEP55, CGRRF1, CHD1, CHST15, CLDN1, CLIC4, COMMD7, CRIPT,
CTDSP2, CTH, DAD1, DCUN1D3, DDIT3, DONSON, DPYSL3, DPYSL5, DSG2, DTWD1, DTX3, DUSP16, DXO, DYNLT3, DYRK3, E2F3, E2F8, EFHC1, EFL1, EID2, EIF1, EIF4EBP1, ENKD1, ERRFI1, ESRP1,
FAM50A, FLNB, FLOT1, FOXP2, FRS2, FSTL3, FTH1P5, FTL, FTSJ1, GABBR2, GADD45B, GALNT2, GDF9, GFPT1, GIGYF2, GLG1, GNG12, GNG5, GOLGA6A, GPANK1, GSKIP, GTF2B, H2AJ, HAUS2, HERPUD1,
HINT1, HLA-A, HSBP1, HSCB, HSPA13, IDS, IFNGR1, IFT20, ILK, ILRUN, ISG15, ITGA5, ITM2C, ITPRIP, IYD, KIFAP3, KLRD1, LAMC1, LARP6, LIN52, LNP1, LOC100289090, LOC401317, LOC401320, LOC728485,
LOC729887, LONP1, LORICRIN, LRIF1, LRRC23, LSM2, LYSET, MAD2L2, MAGED1, MAP1B, MAP1LC3B, MAP2, MAPKAPK5, MAPT-AS1, MARCHF5, MED10, MFAP1, MFN1, MIER1, MORC2, MRPL37, MSANTD3, MTCH1, MTX3, MYH14,
MYO19, MYO1C, NAXD, NCAPD2, NDUFB3, NDUFB4, NELFCD, NFIL3, NFXL1, NPIPA1, NXPH3, ONECUT2, OTUD6B-AS1, P3H1, PALLD, PAN3, PANX2, PARD3, PARP14, PAXBP1, PDE10A, PDE4D, PDRG1, PDSS2, PHACTR4,
PHC1, PHF2, PHF3, PHIP, PIK3C2A, PLAGL2, PLAUR, PLEKHA4, POFUT4, PPIC, PPP1R15A, PRADC1, PRPF40B, PRR14, PSMC3IP, PSMD11, PTPN11, QPCT, RAB13, RAB23, RAB5A, RAB5IF, RAB8B, RABIF, RALA,
RBBP8, RBM28, RBMS1, RELL1, RLF, RNF13, RNF187, RNF217-AS1, RNF24, RPL13, RPRD2, RPS18, RRAGC, RRM2, RTRAF, RUSC1, RYBP, SAA3P, SALL2, SAMD13, SELENOK, SELENOW, SEMA3C, SEPTIN7-DT, SEZ6L2,
SHROOM3, SIL1, SLC1A4, SLC35G2, SLC3A2, SMAP1, SNAP47, SND1, SNHG19, SNRNP27, SPSB1, SRA1, STAC, STARD3NL, SVIL, SWI5, SYPL1, TAC1, TAFAZZIN, TANK, TAPBP, TBC1D1, TCEAL3, TCEAL9, TCP11L1,
TET1, TGFB2, TMBIM6, TMEM54, TNFAIP1, TNPO3, TOR1B, TRAF6, TRIM38, TSEN15, TTBK2, TUBA1B, TUBA1C, TUBB6, UBE2A, UBE2D2, UCK2, UNC79, UQCRC1, URB1-DT, USP11, VDR, VEGFA, VOPP1, WASH3P,
WBP4, WDR47, WSCD1, YAP1, YEATS2, ZFP69B, ZHX2, ZNF106, ZNF251, ZNF281, ZNF329, ZNF331, ZNF404, ZNF410, ZNF419, ZNF473, ZNF514, ZNF585A, ZNF638, ZNF670, ZNF675, ZNF700, ZNF71, ZNF829, ZYX
